# CPC007 HA1E 24H-BRD-K95196255-10.0

Organism: Homo sapiens
Source: Enrichr library LINCS L1000 Chem Pert
Set type: genes differentially expressed after treatment with a drug or compound
Resource: https://clue.io/

Up-regulated or higher (199):
ABCA4, ABCA5, ABCA6, ACAT2, ACTG1, ADAMTS7, ADCYAP1, ADH5, ADRA1A, ADSL, AHR, AKAP13, AKR1B1, ANP32A, AP2S1, APC2, APOC1, APOE, APOO, AQP4, ARG2, ARHGAP19, ARHGAP35, ARHGAP6, ARL4A,
ARPC2, ARSD, ASB4, ASCL3, ASGR2, ASMTL, ATG9A, ATP2B1, ATP5F1D, ATXN10, ATXN7L1, AURKA, BABAM1, BAG3, BAP1, BDH2, BIN3, BMP3, BTBD3, C19orf53, C2orf68, C2orf72, CA12, CA3, CA4,
CACTIN, CALU, CAMK2G, CARD10, CASC3, CASP1, CASP6, CAV2, CBLL1, CBX3, CCDC106, CCDC144A, CCDC25, CCHCR1, CCL25, CCNF, CCR9, CD163, CD44, CD53, CD55, CDC42EP1, CENPS, CEP76, CEP83,
CFH, CHORDC1, CLCN4, CLCNKB, CLEC4A, CMAS, COL1A1, COLGALT2, COPS8, CPD, CREB3L1, CRHR1, CRLF3, CST6, CTF1, CTNNAL1, CWH43, CXCL9, DAG1, DCAF11, DCHS2, DCLK1, DDB1, DDB2, DDIT4,
DDX17, DGAT1, DHPS, DHX38, DLEC1, DPM2, EIF4EBP2, ELAVL2, ENC1, ERAP1, FBXL12, FLJ42627, FOSL2, FSCN1, FXN, GABBR2, GDF10, GHR, GJB3, GNB2, GNL3L, GPR22, GRN, GTF2H3, GUCY1B1,
GUCY1B2, GUF1, GYS1, HDAC6, HDGFL3, HEBP1, HEMK1, HLF, HLTF, HNF4G, HNRNPAB, HOMER3, HRC, HRH3, HTR3A, HUNK, HUS1, IFT122, IL16, INE1, INF2, INHBE, ITPR2, KAZALD1, KBTBD2,
KIF5C, KRIT1, LAMA1, LAMA2, LIG3, LOXL1, MAPRE3, MBNL2, MPC2, MTERF3, NKAPD1, NOX4, NR1H2, NR3C1, NRF1, NSUN5P1, NTRK2, NUP214, P2RY13, P4HTM, PAX4, PDGFRA, PEX5, PKP3, PLCE1,
PLS1, PPP2R5D, PSMB8, PTN, PTP4A2, RASGRF1, RPS6KA1, SEC63, SIRT3, STIMATE, STXBP1, SYK, TAF4, TFEB, TMEM97, TRIM13, UBE2C, UBQLN2, UTP14A, WASHC3, WFDC8, YKT6, ZC3H7B, ZWINT

Down-regulated or lower (136):
- ACAA1 (acetyl-CoA acyltransferase 1)
- ACO2 (aconitase 2)
- ADAM17 (ADAM metallopeptidase domain 17)
- AGPAT2 (1-acylglycerol-3-phosphate O-acyltransferase 2)
- AJAP1 (adherens junctions associated protein 1)
- AKIRIN2-AS1
- ALMS1 (ALMS1 centrosome and basal body associated protein)
- ANKRD36BP2 (ankyrin repeat domain 36B pseudogene 2)
- ARHGEF40 (Rho guanine nucleotide exchange factor 40)
- ASB1 (ankyrin repeat and SOCS box containing 1)
- ATG4B (autophagy related 4B cysteine peptidase)
- ATP5MJ (ATP synthase membrane subunit j)
- ATP5PB (ATP synthase peripheral stalk-membrane subunit b)
- ATP8A1 (ATPase phospholipid transporting 8A1)
- B9D1 (B9 domain containing 1)
- BAD (BCL2 associated agonist of cell death)
- BCLAF1 (BCL2 associated transcription factor 1)
- BTN3A1 (butyrophilin subfamily 3 member A1)
- C2CD2 (C2 calcium dependent domain containing 2)
- CACNA2D1 (calcium voltage-gated channel auxiliary subunit alpha2delta 1)
- CALML5 (calmodulin like 5)
- CAMSAP1 (calmodulin regulated spectrin associated protein 1)
- CANT1 (calcium activated nucleotidase 1)
- CAPN1 (calpain 1)
- CASP3 (caspase 3)
- CCDC88A (coiled-coil and HOOK domain protein 88A)
- CCL5 (C-C motif chemokine ligand 5)
- CCNP (cyclin P)
- CD164 (CD164 molecule)
- CD226 (CD226 molecule)
- CD320 (CD320 molecule)
- CD7 (CD7 molecule)
- CD84 (CD84 molecule)
- CDKL5 (cyclin dependent kinase like 5)
- CEACAM3 (CEA cell adhesion molecule 3)
- CEBPB (CCAAT enhancer binding protein beta)
- CEND1 (cell cycle exit and neuronal differentiation 1)
- CENPA (centromere protein A)
- CEP104 (centrosomal protein 104)
- CERS2 (ceramide synthase 2)
- CGREF1 (cell growth regulator with EF-hand domain 1)
- CLUL1 (clusterin like 1)
- CMA1 (chymase 1)
- CNIH1 (cornichon family member 1)
- CNN3 (calponin 3)
- CNOT3 (CCR4-NOT transcription complex subunit 3)
- CNOT8 (CCR4-NOT transcription complex subunit 8)
- CNTLN (centlein)
- COL2A1 (collagen type II alpha 1 chain)
- CRKL (CRK like proto-oncogene, adaptor protein)
- CRYBB1 (crystallin beta B1)
- CYP3A43 (cytochrome P450 family 3 subfamily A member 43)
- DAXX (death domain associated protein)
- DDX3X (DEAD-box helicase 3 X-linked)
- DEGS1 (delta 4-desaturase, sphingolipid 1)
- DENR (density regulated re-initiation and release factor)
- DKFZP434A062 (uncharacterized LOC26102)
- DKK3 (dickkopf Wnt signaling pathway inhibitor 3)
- DNPH1 (2'-deoxynucleoside 5'-phosphate N-hydrolase 1)
- DPP6 (dipeptidyl peptidase like 6)
- EGFL6 (EGF like domain multiple 6)
- EGFR (epidermal growth factor receptor)
- EGOT (eosinophil granule ontogeny transcript)
- EHMT1 (euchromatic histone lysine methyltransferase 1)
- EID1 (EP300 interacting inhibitor of differentiation 1)
- EIF2B2 (eukaryotic translation initiation factor 2B subunit beta)
- ELMO1 (engulfment and cell motility 1)
- EML3 (EMAP like 3)
- ENOPH1 (enolase-phosphatase 1)
- EPRS1 (glutamyl-prolyl-tRNA synthetase 1)
- EXOSC2 (exosome component 2)
- FBN1 (fibrillin 1)
- FERMT2 (FERM domain containing kindlin 2)
- FKBP14 (FKBP prolyl isomerase 14)
- GABRR2 (gamma-aminobutyric acid type A receptor subunit rho2)
- GAPDH (glyceraldehyde-3-phosphate dehydrogenase)
- GART (phosphoribosylglycinamide formyltransferase, phosphoribosylglycinamide synthetase, phosphoribosylaminoimidazole synthetase)
- GFI1B (growth factor independent 1B transcriptional repressor)
- GP1BA (glycoprotein Ib platelet subunit alpha)
- GPATCH3 (G-patch domain containing 3)
- GPR25 (G protein-coupled receptor 25)
- GTF2A1 (general transcription factor IIA subunit 1)
- GTF2H5 (general transcription factor IIH subunit 5)
- H2AC8 (H2A clustered histone 8)
- H2AZ2 (H2A.Z variant histone 2)
- H3-3B (H3.3 histone B)
- HROB (homologous recombination factor with OB-fold)
- HSPH1 (heat shock protein family H (Hsp110) member 1)
- IFI44L (interferon induced protein 44 like)
- IGF2R (insulin like growth factor 2 receptor)
- IGFALS (insulin like growth factor binding protein acid labile subunit)
- IL17RC (interleukin 17 receptor C)
- ING4 (inhibitor of growth family member 4)
- ITGB5 (integrin subunit beta 5)
- KDELR2 (KDEL endoplasmic reticulum protein retention receptor 2)
- KIAA0753 (KIAA0753)
- KIFBP (kinesin family binding protein)
- KNOP1 (lysine rich nucleolar protein 1)
- KPLCE (KPRP N-terminal and LCE C-terminal like protein)
- LPGAT1 (lysophosphatidylglycerol acyltransferase 1)
- MAPKAPK2 (MAPK activated protein kinase 2)
- MELK (maternal embryonic leucine zipper kinase)
- MYL9 (myosin light chain 9)
- NUS1P3 (NUS1 pseudogene 3)
- ODR4 (odr-4 GPCR localization factor homolog)
- OXCT1 (3-oxoacid CoA-transferase 1)
- P4HA2 (prolyl 4-hydroxylase subunit alpha 2)
- PAICS (phosphoribosylaminoimidazole carboxylase and phosphoribosylaminoimidazolesuccinocarboxamide synthase)
- PHC1 (polyhomeotic homolog 1)
- PLA2G15 (phospholipase A2 group XV)
- POU2F2 (POU class 2 homeobox 2)
- PRKACA (protein kinase cAMP-activated catalytic subunit alpha)
- PRKACB (protein kinase cAMP-activated catalytic subunit beta)
- PRR5 (proline rich 5)
- RECK (reversion inducing cysteine rich protein with kazal motifs)
- RPN1 (ribophorin I)
- RRN3 (RNA polymerase I transcription factor RRN3)
- SHLD2 (shieldin complex subunit 2)
- SKP1 (S-phase kinase associated protein 1)
- SLF2 (SMC5/6 complex localization factor 2)
- SPDL1 (spindle apparatus coiled-coil protein 1)
- SPINK2 (serine peptidase inhibitor Kazal type 2)
- STAT5B (signal transducer and activator of transcription 5B)
- TJP1 (tight junction protein 1)
- TMEM268 (transmembrane protein 268)
- TP53BP1 (tumor protein p53 binding protein 1)
- ULK2 (unc-51 like autophagy activating kinase 2)
- XBP1 (X-box binding protein 1)
- ZDHHC6 (zDHHC palmitoyltransferase 6)
- ZNF783 (zinc finger protein 783)
- ZNF787 (zinc finger protein 787)
- ZNF79 (zinc finger protein 79)
- ZNF821 (zinc finger protein 821)
- ZNF862 (zinc finger protein 862)
- ZNHIT3 (zinc finger HIT-type containing 3)
- ZNHIT6 (zinc finger HIT-type containing 6)
